Gene list: CRCGN016_MCF10A.TP53.M_24H:L08
Species: Homo sapiens
Database: Harmonizome dataset Carcinogenome Chemical Perturbation Carcinogenicity Signatures
Description: fd & c blue no. 2 33.27 um perturbation at 24 h in MCF10A.TP53.M (Carcinogenome)
Set type: small molecule perturbation
Association: gene-small molecule perturbation associations by differential expression of gene following small molecule perturbation
Measurement: gene expression by L1000 assay

Increased expression (20):
- INPP4B (inositol polyphosphate-4-phosphatase type II B)
- FGFR4 (fibroblast growth factor receptor 4)
- CCDC92 (coiled-coil domain containing 92)
- SNAP25 (synaptosome associated protein 25)
- ACAA1 (acetyl-CoA acyltransferase 1)
- NNT (nicotinamide nucleotide transhydrogenase)
- EIF2B1 (eukaryotic translation initiation factor 2B subunit alpha)
- MORF4L2 (mortality factor 4 like 2)
- RNF123 (ring finger protein 123)
- CBR4 (carbonyl reductase 4)
- APOA2 (apolipoprotein A2)
- REXO5 (RNA exonuclease 5)
- KIF5C (kinesin family member 5C)
- VPS54 (VPS54 subunit of GARP complex)
- SRMS (src-related kinase lacking C-terminal regulatory tyrosine and N-terminal myristylation sites)
- PPP1CC (protein phosphatase 1 catalytic subunit gamma)
- TMEM50A (transmembrane protein 50A)
- SEC13 (SEC13 homolog, nuclear pore and COPII component)
- ATP8A2 (ATPase phospholipid transporting 8A2)
- INTS11 (integrator complex subunit 11)

Decreased expression (41):
LDHD KRT14 CNDP2 PUF60 BID RPA3 HEATR1 NAMPT HAT1 SLC7A5 PPIC BCAP29 CAPZA2 LTF LSM8 TRIP6 COG5 TIMM9 SLC66A2 NPDC1 DUS4L CDH15 FASN G3BP1 DNAJC2
ANKRD11 CSTA LY6E RTCB MB ZC3H15 BTN2A1 DCK WTAP NINJ1 YME1L1 PSMB10 TCIRG1 LAPTM5 TRIB3 HMGXB4
